# NUP205

Organism: Homo sapiens
Source: Harmonizome dataset CM4AI KOLF21J CRISPRi Gene Perturbation Atlas
Set type: gene perturbation
Association: gene-gene perturbation associations by differential expression of gene A following perturbation of gene B
Measurement: gene expression by RNA-seq

nucleoporin 205kDa.  (NCBI Entrez Gene Database, 23165)

Increased expression (285):
TP73, ZBTB42, VSTM2B, FAM131A, CACNG5, FN3K, SYCP3, SLC16A8, MANSC4, FABP6, MFAP4, SIRT2, TNFAIP3, LIPT2, AZGP1, QPCTL, AKAP14, GPR52, SLC26A3, A4GALT, PI15, RAB9B, SIK1, SCN2A, ADCK5,
LRRTM2, SPINK1, TMEM176A, PKD1L2, SLC25A20, PTGER3, CACNB3, CLCN2, CPLX1, ITIH4, CFAP53, SLC10A4, SLC10A7, LHX6, NPB, NKD2, SGCG, IL23A, NABP1, NRSN2, MYO1G, RASSF5, C1orf146, WDR5B, RAB24,
RGPD8, SYNDIG1L, MEIKIN, LGR5, HIPK4, GNRHR, CRYGN, HYPK, FAM216A, DIO1, NRSN1, SPMAP2L, PCDHGA9, SEMA4F, PLCZ1, BATF3, PPP1R17, ASB4, ZNF446, MFSD1, ZNF705D, STAC2, RNF183, DLK2, FAM133A,
BTBD8, SPATS1, HEMK2, ANKRD42-DT, RPS21-DT, CRIPTO3, C19orf85, C10orf143, POU2AF2, TMEM272, H1-8, PTGR3, C1QTNF12, CCDC163, PSPN, HCFC2, BEST4, BEST2, ACTA1, RHOBTB2, PTGDR2, CCDC17, C5orf52, TFPI, PCDHB10,
PTPRB, RHOXF2, TM6SF2, KLF15, ALK, SLC5A9, GOLGA6L9, FCGR2A, WNT9B, DDTL, SAMD10, RNF103, PIWIL1, ZNF256, TRMT5, CYP11A1, KCNAB1, S1PR1, OR2A14, CXCL17, HEMK1, ADAMTS5, MEIG1, ACOX2, SMIM24,
PCP4, CDHR4, VPS29, JAK3, TMEM61, WFDC6, CD53, CDH18, CDH15, RSPH10B, SERP2, PDE2A, ICAM3, CYP2C18, GAB3, CH25H, SOWAHD, HAMP, PLAU, RGS19, DKKL1, GP6, EFCAB8, ZDHHC11B, SLC11A1,
NUTM1, ANKFN1, MUC16, CDPF1, EIF4EBP3, CDH23, RIBC1, KCTD19, LDLRAD2, SPATA16, CLMN, PCDHAC1, SNAP91, GCNT7, UPK2, TMEM31, XIRP2, NRP1, RNF225, ALS2CL, ANKS4B, KLK13, GTF2A1L, KLK7, CCDC106,
ZC3H11D, C8G, RIPPLY3, CHST13, DYNLT3, MYO3B, VAX2, LCP1, ADRA1A, BOLL, AZIN2, ALOX15B, IL17B, DNAH5, ITLN2, RCN3, DNAH7, ANGPTL1, TLCD2, PSMB10, NUTM2B, GREB1L, C19orf84, CHAD, SLCO1C1,
NBPF8, DGAT2, CLCNKA, MSANTD1, CMTM1, DIABLO, SEMA7A, GALNT16, COL5A3, AGBL4, TRAF3IP3, ZNF391, ELN, TSPAN10, GLRA1, ARHGAP24, CPT2, ARPC1B, LYN, DYNLL1, TPM1, ZNF585B, TTBK2, ZNRF2, CMTR1,
TLE2, NSRP1, BPGM, OSTC, MCFD2, KPNA4, ADCY2, PSMD13, UGP2, ARHGAP12, TRMT1, DDOST, FAXC, THY1, GPR158, TAGLN, NQO2, SERPINH1, ABCF1, DOK6, ENTPD1, HAUS1, EHD1, RPLP0, EXOSC7,
TBC1D22A, MAGI3, TPT1, PRDX1, RPS3, RPL9, ZNF607, ZNF280D, IFITM2, ENDOD1, KCNH6, AQP5, NR2E3, SPARCL1, PDGFB, CYP3A43, TPM2, CEP41, PTGES3, LAMB1, GTF2H5, APELA, PCSK5, VCL, LGALSL,
CLCN7, NRIP1, EGFL7, TBC1D1, CCNT2, ZNF706, TRANK1, RNMT, RPL7, NSMAF

Decreased expression (187):
BAG3, HCFC1, CRELD1, BUD13, C1orf94, TOB1, MIPEP, ST8SIA5, JADE2, ZNF200, FBXW12, GIN1, ZBTB5, IBA57, SHMT2, CDC25B, PRKCH, MSANTD3, CRIM1, CEP164, HACD4, PBLD, SLC38A12, CADM4, SYNGAP1,
CASTOR1, P4HTM, STK36, ALCAM, IRAK1BP1, SPTSSB, CMSS1, EPHA4, AGAP9, PARM1, TRIM8, CHST4, HS6ST3, POP7, CHP1, ARMC6, HIRIP3, CWF19L2, RAB11B, EHBP1, CHTF18, PEX19, ABCA5, TEC, ACOXL,
HARS1, CSNK1G1, BCL2L13, CEP350, PIGG, C16orf96, PHEX, IGSF23, RAB3A, GCK, UQCRHL, AHNAK2, ZNF225, FKBP7, MINDY1, TENT5C, KCNE4, TRPC3, DUSP18, DPYS, RABL2A, GPR3, GJA5, RBM11, CRLF2,
SLC5A4, SMN1, SLC9A9, RAI2, TANGO2, CD200R1L, DDIT4L, MAF, LYSMD1, TMEM17, PDZD11, HBQ1, CNTN3, PCDHA9, VEGFC, SDR42E1, ELMOD1, ENG, NOXRED1, RUMY1, ALDH1A3, CTC1, NATD1, CYP46A1, PLAC8L1,
C8orf34, STARD10, LPAR6, CHRM5, DDX60, NLRC5, CCDC71, TTLL11, ZNF57, IKZF1, STAMBPL1, ATP6V0A4, WHAMM, ACADVL, VGF, TMEM59, SIT1, PIAS3, CELF1, RYR1, TAF1, TAX1BP1, FADS2, GCC2, MAST2,
MARCHF2, SIDT2, VIPR2, UBE2G2, TTC1, IL1RAP, PVR, ISM1, ABCB8, TSPAN11, BET1L, KHNYN, IQGAP2, FLOT1, SLC7A8, C5orf22, MTA2, SLC18B1, IFI27L1, ZDHHC4, POT1, PPP2R3C, ZNF154, PI4K2A, CYC1,
TACC1, GPR137B, TRIM62, TMSB15A, SLC71A1, SNAP23, WDR75, NDEL1, RHOF, WDCP, TMEM161A, WDR59, UBXN2A, ARF3, SMC6, WDR11, DDX6, VCPKMT, FOXB1, CFAP210, COL24A1, ZBTB33, PLK3, FUT4, TTLL6,
SYNM, STK16, STK11, CBX4, RIT2, LOC102723564, VWA1, PLLP, MTCP1, ZNF276, PEX11A, DOK4
